Organism: Homo sapiens
Source: Harmonizome dataset NIBR DRUG-seq U2OS MoA Box Gene Expression Profiles
Set type: drug perturbation
Association: gene-drug perturbation associations by differential expression of gene following drug perturbation
Measurement: gene expression by RNA-seq

Increased expression (2):
RPS21, RPLP2

Decreased expression (4):
RBPJ, LRRC37B, NFKBIA, UBAP2

Set: BC-51-ME52_0.1uM
Dose=0.1uM, 3,3'-Diindolylmethane, Indoleamine 2,3-dioxygenase Inhibitors;Androgen Receptor Antagonists;Aryl Hydrocarbon Receptor (AhR) Agonists targeting AHR, AR, IDO1 (Novartis, 3071)
Link: https://pubchem.ncbi.nlm.nih.gov/compound/3071
